Gene set: Ethylenediaminetetraacetic-Acid
Species: Homo sapiens
Database: Enrichr library LINCS L1000 Chem Pert Consensus Sigs
Set type: genes differentially expressed after treatment with a drug or compound
Resource: https://maayanlab.cloud/sigcom-lincs/#/Download

Up-regulated or higher (247):
ABCA5, ACTA1, ADIRF, AGAP1, AGR2, AHSA1, ALDH5A1, ANO1, ANXA10, AOC3, APBB2, APOD, AQP3, ARG2, ARHGAP29, ARHGEF40, ARMCX2, ARNT2, ATAD2, ATIC, ATRX, ATXN10, AZGP1, BARD1, CCNF,
CCNI, CCT8, CD40, CD52, CDC5L, CDV3, CEP170, CFH, CHST2, COL15A1, COL3A1, CPB1, CPE, CREB1, CRISP3, CTSK, CUX2, CXCL11, CXCL2, CXCL3, CXCL9, CYP1B1, CYP26B1, CYP4B1, DAXX,
DDAH1, DDX21, DEK, DHFR, DICER1, DKK1, DKK4, DLC1, DMBT1, DNAJA1, DRAM1, E2F2, EDNRA, EEF1A2, EIF1AY, EIF2S3, EIF3A, EIF5A, ENO3, ENOPH1, ENPP1, ERBIN, ESPL1, FADS1, FADS2,
FAM13A, FASN, FBL, FEN1, FERMT2, FOXA1, FRZB, FUBP1, FXR1, GATA2, GBP1, GCH1, GPER1, GREM1, GRK5, GRWD1, GTSE1, GUCY1A1, HAT1, HMGA1, HMGB2, HNMT, HNRNPA2B1, HNRNPA3, HNRNPH3,
HPRT1, HSPA8, IFIT1, IGF2BP3, INPP4B, IPO5, IRS1, ISG15, JUP, KCNN2, KCNS3, KIF14, KIF18B, KLK2, KLK3, KRT19, LONP2, LRP4, LRRFIP1, LTBP3, LUM, LY6E, LYN, MAGEA3, MAGEA6,
MAP3K5, MAT2A, MCAM, MCM4, MED13, METAP2, METTL3, MICALL2, MLPH, MMP1, MMP3, MOB4, MOK, MSMB, MX1, MYBL1, N4BP2L2, NCOA2, NEBL, NEFH, NKX2-2, NPTX2, NPY1R, NR3C1, OAS1,
ODC1, OLFM1, PAK1, PBX3, PCDH9, PDE10A, PDE8B, PDGFC, PDLIM5, PDZK1, PEX6, PFKL, PID1, PLEKHM1, PLK1, PLXNB2, PNN, POSTN, PRAME, PRKAR1A, PRKDC, PSCA, PTGER3, PTP4A2, PTPRN2,
RAB11FIP2, RAB13, RBM26, RCBTB1, RET, RGS5, ROBO1, ROCK1, RRM1, RTN2, RUFY2, RUFY3, SAMD4A, SAR1A, SCGB2A2, SCUBE2, SERPINA1, SERPINA3, SERPINA5, SERPING1, SFN, SFTPA2, SFTPB, SH3BGRL, SIM2,
SLC23A2, SLC25A6, SLC29A1, SLC35D1, SLC39A6, SLCO4A1, SPARCL1, SPOCK1, SRC, SRSF6, STC1, STEAP1, STK10, STK39, SULF1, SYNM, TARDBP, TBX3, TBXA2R, TCF12, TCIM, TCIRG1, TCL1A, TENT4A, TFF1,
THAP12, TIAM1, TIMP3, TMBIM6, TMED5, TMSB15A, TNFAIP6, TSPAN13, TSPAN8, USP7, VEGFA, WASHC4, WEE1, WIF1, WSB1, XRCC5, YME1L1, ZBED5, ZC3H13, ZNF395, ZNF423, ZNF638

Down-regulated or lower (250):
ABCB1, ABCG2, ABLIM1, ACSF2, ACTB, ADAMTS1, ADH5, AK1, AKAP12, AKR1B10, ALAD, ALDH1A1, ALOX5AP, AMDHD2, AP1S1, APOC2, ARHGEF3, ATF3, ATP6V1D, AVPI1, B3GNT2, BAMBI, BBOX1, BCL11A, BIN1,
BPGM, BSG, CA12, CA2, CALB1, CARMIL1, CAVIN1, CCDC6, CCR7, CD55, CDC25B, CDH6, CETN2, CHI3L1, CITED2, CKB, CKS2, CLDN10, CLTB, CLU, COG7, COMMD8, COQ8A, COX5B, COX7B,
CPM, CRABP2, CREM, CRYBG1, CSTA, CTSG, CTSV, CTSW, CXCL12, DAB2, DEFB1, DEPTOR, DHRS9, DIPK1A, DLD, DNM1L, DUSP2, EAF2, EHF, ELANE, ELL2, ELP5, EMX2, EPHX1, ERBB4,
ETHE1, EYA2, FABP4, FAR2, FCER1A, FCGBP, FEZ1, FGFBP1, FLNA, FOSL2, FOXC1, FRMD4B, G6PD, GADD45B, GADD45G, GALNT6, GAS1, GATM, GPR183, GRAMD2B, GSN, GSTP1, GTPBP8, GYPC, HBB,
HBD, HMOX1, HSPB1, HTRA1, ID1, IER3IP1, IGFBP2, IGFBP4, IL15, IL18, IRF4, JPT1, KIF1B, KLK10, KLK6, KLK7, KLK8, KLRB1, KYNU, LAPTM5, LCN2, LGALS3, LGR4, LIMA1, LRRC17,
LYVE1, LZTS3, MAFF, MCOLN1, MGLL, MGST3, MMD, MMRN1, MPPED2, MRFAP1L1, MS4A3, MS4A4A, MSLN, MSRB1, MT1E, MT1F, MT1G, MT1H, MT1HL1, MT1X, MT2A, MUC16, MXI1, MXRA7, NDP,
NDRG2, NDRG4, NEU1, NR1D2, NR4A2, NUPR1, NUSAP1, OSMR, PCTP, PDCD4, PDZK1IP1, PEG10, PEX3, PI3, PIN1, PLAC8, PLAU, PLCB1, PLK2, PON2, PRDX6, PRKAR2B, PRKCH, PRPF4, PRSS8,
PTGER4, PUF60, RAB32, RAB9A, RASGRP1, RBP1, RHOB, RNASE3, RNF14, RNFT1, RUNX3, S100A10, S100A12, S100A8, S100A9, S1PR1, SAMSN1, SCNN1A, SEL1L3, SELL, SEMA3A, SERPINB2, SERPINB6, SERPINB8, SERPINE2,
SFRP1, SINHCAF, SLC12A8, SLC16A1, SLC1A3, SLC75A1, SLPI, SMPDL3A, SNAP25, SNCA, SNX11, SOAT1, SPAG1, SPINK2, SPOCK2, SPON1, SPP1, SRPX, SSBP2, STAR, STK17A, STK38L, STOM, SUPV3L1, TARBP1,
TFPI2, TGFBR2, TLE4, TLR4, TM4SF1, TMOD1, TMOD3, TNFAIP3, TNFSF10, TOB1, TOX, TRIM16, TSPAN7, TSPO, TUBA4A, TUBB2A, TXN, TXNDC9, UCHL1, UGT2B28, UQCRQ, VSIG4, WFDC2, WT1, ZBED2
